CPC001 HA1E 24H-BRD-K81209512 (ag 494)-10.0
Homo sapiens, Enrichr library LINCS L1000 Chem Pert

Set type: genes differentially expressed after treatment with a drug or compound
Resource: https://clue.io/

Up-regulated or higher (50):
GRIN1, ABLIM1, DNAH9, GUCY1B1, OR7C1, COX5A, CYP39A1, B4GALT1, GHR, CCDC81, ARFRP1, CYB5B, ACHE, FUT9, MNAT1, ATG5, RNF34, RETREG2, C5, ADD3, PEA15, ATP6V0A2, INVS, CDC42EP1, GUCY1B2,
GADD45B, CENPQ, ADGRB1, BAHD1, IL16, CCL25, EPOR, ERG, FUBP1, FOXG1, PTK2B, CD7, ADH5, C6orf62, DEXI, ARMCX6, ATP6V1F, DLG1, GDI2, AKAP1, CHN1, MVB12B, VIPAS39, FRS2, FMO5

Down-regulated or lower (51):
DYRK1B, P4HA2, COPZ1, COX7C, MTMR7, SEC23A, PVR, ITGB2, IFNA14, NOP14-AS1, OGDH, NPC1, BORCS6, CDH4, VAMP3, KIAA0319L, ST8SIA3, CHIC2, NBR1, HMOX1, NOTCH1, GABPB1, NRG1, IL22RA1, ABCE1,
ODR4, ATP5MJ, CBFA2T2, GNB5, CCL19, ULK2, CCNC, CNMD, IFT122, PIGF, DYNC2LI1, XBP1, EDNRB, TAF4, ECPAS, EI24, CACNA1I, MMP2, MEIS3P1, NR2E3, ALOX5AP, IDH3G, CNOT7, CDK16, DLEC1,
IFNA16
